Organism: Rattus norvegicus
Source: Enrichr library DrugMatrix
Set type: genes differentially expressed in rat or human cells and tissues after a compound
Resource: https://ntp.niehs.nih.gov/drugmatrix/

Up-regulated or higher (321):
Asic3, Pccb, P2rx2, Atp13a1, Cdkn1c, Cdhr5, Slc27a2, Abcc1, Osgin1, Slc22a2, Tnfsf12, Mfn2, Rps8, Bdh2, Fcgrt, Atp6v0b, Cib1, Trappc6a, Acadvl, Acp2, Dnpep, Hand1, Odc1, Plpp2, Mbd3,
Ctdsp1, Msrb1, Pmm2, Shank3, Mgat1, Spp2, Furin, Papss1, Sh2b1, Ip6k1, Acadl, Mgmt, Lhpp, Btbd2, Puf60, Napa, Rbis, Uap1l1, Polr2i, Arf5, Cyp4a8, Copb2, S100a16, Myo9b, Ccr5,
Khk, Med25, Galnt5, Chst10, Rps15, Nptxr, RGD1564906, Haao, Csad, Pcmtd2, PTHR1, Kiaa1191, Tnpo3, Amfr, Camk2n1, Gpr21, Gldc, Rack1, Tst, Rpl10a, Esd, Gclc, Rpl10, Sptlc1, Hmga2,
Fst, Tmem150a, Brd2, Gadd45gip1, Atp2b1, Nop53, Herpud1, Rps3a, Uck1, Cubn, Pxmp4, Rpl23, Fth1, Hpn, Pbld1, Wfdc2, Iah1, Prodh1, Mpp1, Phb2, Mgat3, Pde2a, Ptpn11, Rbbp7, Wdfy1,
Agxt2, Hmgn1, Hnrnpk, Calml4, Pklr, Taldo1, Kmt2b, Lamp1, Calm3, Pkd2, Dapk1, Capn15, Gpx3, Gda, Eef1b2, Abtb2, Gss, Use1, Dalrd3, Nat8f3, Dus1l, Igfbp2, Fahd2a, Sars1, Diaph1,
Slc7a7, Slc22a1, Klf9, Gpat4, Lrpap1, Chd1l, Slc17a5, Isca2, Gstp1, Grm7, Entpd4, Tmem252, Slc2a5, Map2k5, Acaa1b, Wdr18, Add3, Ndufa3, Slc19a1, Sec31a, Apoe, Fhl1, Nomo1, Nedd8, Trnt1,
Ccng1, Oplah, Nit1, Adra2b, Abcc6, Fkbp5, Erlin1, Slc6a18, Pdpk1, Espn, Fzd5, Per1, Macrod1, Dcxr, Adh1c, Acads, Hexa, Abcb6, Vdac2, Slc3a1, Nek9, Mgll, Cpd, Katnbl1, Cideb,
Sf3b2, Slc25a10, Srrm2, Fcf1, Pcsk7, Pah, Ncln, Rpl32, Selenbp1, Ndufb5, Fmo3, Atp5f1d, Gsta3, Gnb1, Lage3, Kptn, Eef2, Tff3, Ephx2, Nfib, Ahcy, Dpp7, Scnm1, Abhd14a, Ddx1,
Ctsh, Tmem222, Slc35b4, Nherf1, Rhoc, Macroh2a1, Decr1, Mpnd, Tpsb2, Pip5k1c, Rufy3, Son, Hipk2, Rpl29, Gnmt, Trappc1, Mmp11, Nf1, Kcna2, Ivd, Mtarc2, Abhd14b, Slc13a2, Wbp1l, Hdac6,
Nr2f2, Retsat, Fbxo9, Cyp2e1, Pck1, Adora1, Orm1, Mag, Nfe2l2, Pitpnb, Faap24, Emc3, Plcg1, Ibsp, Hal, Rnh1, Samm50, Pyroxd2, Sar1b, Klc4, Mrps35, Selenoh, Naxd, Fbxo21, Gsta2,
Prpsap2, Sert1, Sult1a1, Btf3, Pgcka1, Ppm1f, Snn, Akr1b1, Arhgap8, Vim, Smad5, Eif5, Inhbe, Ptcd3, Dst, Isyna1, Ezr, Phlda3, Pts, Slc7a12, Acaa2, Mrpl45, Creg1, Dusp2, Rpl6,
Cisd3, Mrps5, Slpi, Eif4a1, Prlr, Aspg, Hspa4, Agpat1, Sulf2, Cyp1b1, Larp4b, Pmpca, Mxd4, Dohh, Clcn1, Anapc2, Vipr1, Unc5a, Clcnka, Rab29, Nubp1, Isg20l1, Swi5, Gstt1, Ndufa10l1,
Bag6, Baat, Plec, Ppfia4, Rps6, Kti12, Pdia3, Atp1b1, Bsg, Psmb3, Cox7b, Hspa8, Mrpl30, Glyatl2, Cbx6, Gdf15, Gamt, Usp2, Alad, Lamtor2, Vdr

Down-regulated or lower (279):
Abhd17c Acadm Acsl3 Acsm2 Acss2 Acta2 Acy1 Aifm1 Akr1a1 Akr7a3 Alas2 Anp32a Anp32e Anxa1 Anxa5 Apcs Arf4 Arhgdib Aspa Atf3 Atp5f1a Atp5f1c Atp5mc1 Atp5mc2 Atp5mc3
Atp5mf Atp5pb Atp5po Atp6ap2 Atp6v1a Bcap31 Bkgd Bmal1 Bri3 Btbd1 Btg2 Bud31 Bzw1 C10h5orf15 C18h18orf32 C1qbp Calb1 Calm2 Canx Ccl6 Cd63 Cd74 Cdh1 Cdo1 Cela1
Cept1 Cfl1 Chchd3 Chmp5 Cisd1 Clpx Cmpk1 Cndp1 Col4a5 Col6a3 Cops9 Cotl1 Cpeb4 Crtap Cryab Cs Cstb Cth Cx3cl1 Cxcl12 Cxxc5 Cycs Ddc Ddit4l Ddx42
Defb1 Degs1 Dek Dennd5a Depp1 Dram2 Dusp7 Eci3 Ehd1 Enpep Eps8 Ermp1 Etnk1 Fads1 Fbln5 Fbp1 Fermt2 Flna Fos G6pc1 Gadd45a Galnt11 Gatm Gdi2 Ggh
Glod5 Glul Gnpnat1 Grpel1 Gtf2h5 H1f0 Hadh Hbs1l HIAT1 Hrg Hsbp1 Hspa5 Hspe1 Id2 Igfbp3 Igfbp5 Igsf11 Immt Irf2bpl Jun Kat2b Kgd4 Lactb2 LOC100910973 LOC103690178
LOC302085 LOC685548 LOC690109 Lsm5 Ltbp4 Maf Maged2 Mal2 Map4k3 Mcee Mdh2 Micos10 Mpc1 Mrfap1 Mrpl15 Mrpl16 Mrpl28 Mrpl41 Mrpl53 Mrpl9 Mrps33 Msmo1 Mtch2 Myh9 Nap1l4
Ndel1 Ndrg1 Ndufa5 Ndufaf8 Ndufb10 Ndufb11 Ndufs2 Ndufs7 Nedd4 Nek7 Nid2 Nit2 Nnt Npm1 Nrep Palm2akap2 Pawr Pcbp1 Pdcd6 Pecr Pgam1 Plac8 Plekha1 Pnrc1 Pnrc2
Popdc2 Ppa1 Ppfibp1 Ppp1cb Ppp1cc Prdx1 Prdx2 Prkar2a Prp2 Prph Prr13 Psat1 Psph Pttg1ip Rab11fip5 Rab17 Rarres2 Rbm39 RGD1561181 RGD1565157 Rheb Rhoa Rida Rmnd5a Rnf5
Rpl39 Rps11 Rps17 Rps19 Rps20 Rpsa Rraga RT1-Da Rtl8a S100a4 Scoc Sdhb Sdhd Selenof Selenop Serf2 Sesn1 Skap2 Slc16a1 Slc22a12 Slc25a3 Slc25a30 Slc37a4 Slc38a2 Slc45a3
Smagp Smpd1 Snx2 Snx3 Snx6 Sod1 Sod2 Sorbs1 Sparc Stmp1 Sub1 Suclg1 Sumo3 Tagln Tagln2 Tbc1d14 Tceal9 Tfrc Tgm2 Tgoln2 Thada Timm23 Tjp1 Tmed2 Tmed7
Tmem183a Tmem256 Tmem50a Tmem97 Tnc Tomm22 Tpcn1 Tpm2 Tpm4 Tpt1 Tsc22d1 Tspan3 Tubb4b Tubb5 Txn1 Txnip Tyrobp Ubl3 Ufsp2 Uqcrh Vdac3 Vegfa Vmp1 Wwc2 Ywhah
Zeb1 Zfp36 Zfp36l1 Zfp36l2

Gene list: Doxorubicin-3 mg/kg in Saline-Rat-Kidney-3d
